Organism: Homo sapiens
Source: Harmonizome dataset Carcinogenome Chemical Perturbation Carcinogenicity Signatures
Set type: small molecule perturbation
Association: gene-small molecule perturbation associations by differential expression of gene following small molecule perturbation
Measurement: gene expression by L1000 assay

Increased expression (34):
E2F2, ADRB2, PPARG, MYLK, STIMATE, CDPF1, HDGFL3, MLLT11, SSBP2, EGF, DHDDS, JADE2, METRN, LEP, LPAR2, MRTO4, MED27, ACTG2, ATG101, SEC13, LMAN2L, PES1, YTHDF1, TBP, PCBP3,
RAB21, ASMTL, RHOA, APMAP, SETMAR, LASP1, SPTAN1, BDNF, CYB5A

Decreased expression (33):
LDHD HERPUD1 TLCD3A CAB39 KDM3A IARS2 GTPBP8 SLC7A5 SLC35F2 FIS1 FASTKD5 RHEB GNAS CCNB2 SUPV3L1 INPPL1 FASTK CCNB1 OXA1L ZW10 NDRG4 NRIP1 ENGASE PDLIM2 EEIG1
PLEKHJ1 KDM7A CYLD RBM34 DNPH1 LRRC15 MRPS33 CLDND1

Set: CRCGN008_HEPG2_24H:K15
(2s)-2-amino-4-(2-aminophenyl)-4-oxobutanoic acid 5.04 um perturbation at 24 h in HEPG2 (Carcinogenome)
